Set: Top 20 OPCs-enriched Genes PMID26060301
Species: Mus musculus
Database: Enrichr library HDSigDB Mouse 2021
Study: PMID:26060301
Set type: gene signatures collected for Huntington's disease research
Resource: https://www.hdinhd.org/

Genes (20):
- Sh2d4a (SH2 domain containing 4A)
- Crispld2 (cysteine-rich secretory protein LCCL domain containing 2)
- Rab31 (RAB31, member RAS oncogene family)
- Xylt1 (xylosyltransferase 1)
- Trem1 (triggering receptor expressed on myeloid cells 1)
- Blm (Bloom syndrome, RecQ like helicase)
- Il1rap (interleukin 1 receptor accessory protein)
- B3gnt7 (UDP-GlcNAc:betaGal beta-1,3-N-acetylglucosaminyltransferase 7)
- Pcdh15 (protocadherin 15)
- Lrrk2 (leucine-rich repeat kinase 2)
- Lhfpl3 (lipoma HMGIC fusion partner-like 3)
- Tnr (tenascin R)
- Galr1 (galanin receptor 1)
- Sema5a (sema domain, seven thrombospondin repeats (type 1 and type 1-like), transmembrane domain (TM) and short cytoplasmic domain, (semaphorin) 5A)
- Luzp2 (leucine zipper protein 2)
- Mroh9 (maestro heat-like repeat family member 9)
- Megf11 (multiple EGF-like-domains 11)
- Has2 (hyaluronan synthase 2)
- Gab3 (growth factor receptor bound protein 2-associated protein 3)
- Pdgfra (platelet derived growth factor receptor, alpha polypeptide)
